Gene set: LJP006 PC3 24H-canertinib-10
Species: Homo sapiens
Database: Enrichr library LINCS L1000 Chem Pert
Set type: genes differentially expressed after treatment with a drug or compound
Resource: https://clue.io/

Up-regulated or higher (35):
- LIMCH1 (LIM and calponin homology domains 1)
- NUPR1 (nuclear protein 1, transcriptional regulator)
- PAPSS2 (3'-phosphoadenosine 5'-phosphosulfate synthase 2)
- FEZ2 (fasciculation and elongation protein zeta 2)
- SQSTM1 (sequestosome 1)
- AXIN1 (axin 1)
- GSTT1 (glutathione S-transferase theta 1)
- DDIT4 (DNA damage inducible transcript 4)
- CEACAM5 (CEA cell adhesion molecule 5)
- ASNS (asparagine synthetase (glutamine-hydrolyzing))
- NDRG1 (N-myc downstream regulated 1)
- TRIB2 (tribbles pseudokinase 2)
- CTSA (cathepsin A)
- ASS1 (argininosuccinate synthase 1)
- PROM1 (prominin 1)
- PSAT1 (phosphoserine aminotransferase 1)
- SHMT2 (serine hydroxymethyltransferase 2)
- SERPINE2 (serpin family E member 2)
- HMOX1 (heme oxygenase 1)
- DSP (desmoplakin)
- ALDOC (aldolase, fructose-bisphosphate C)
- H2BC12 (H2B clustered histone 12)
- MXI1 (MAX interactor 1, dimerization protein)
- FXYD3 (FXYD domain containing ion transport regulator 3)
- TPP1 (tripeptidyl peptidase 1)
- SH3YL1 (SH3 and SYLF domain containing 1)
- EPHX1 (epoxide hydrolase 1)
- KLF4 (KLF transcription factor 4)
- CPT1A (carnitine palmitoyltransferase 1A)
- CHAC1 (ChaC glutathione specific gamma-glutamylcyclotransferase 1)
- TFRC (transferrin receptor)
- PHGDH (phosphoglycerate dehydrogenase)
- SEL1L3 (SEL1L family member 3)
- CITED2 (Cbp/p300 interacting transactivator with ED-rich tail 2)
- TRIB3 (tribbles pseudokinase 3)

Down-regulated or lower (60):
- NCAPG (non-SMC condensin I complex subunit G)
- ANXA1 (annexin A1)
- DLGAP5 (DLG associated protein 5)
- TNFAIP6 (TNF alpha induced protein 6)
- AKR1C3 (aldo-keto reductase family 1 member C3)
- TFPI2 (tissue factor pathway inhibitor 2)
- SPARCL1 (SPARC like 1)
- MLLT11 (MLLT11 transcription factor 7 cofactor)
- PDE4B (phosphodiesterase 4B)
- FHL1 (four and a half LIM domains 1)
- AXL (AXL receptor tyrosine kinase)
- ITM2A (integral membrane protein 2A)
- GLIPR1 (GLI pathogenesis related 1)
- ST3GAL5 (ST3 beta-galactoside alpha-2,3-sialyltransferase 5)
- PSMD10 (proteasome 26S subunit, non-ATPase 10)
- GTSE1 (G2 and S-phase expressed 1)
- PNMA8A (PNMA family member 8A)
- VRK1 (VRK serine/threonine kinase 1)
- IGFBP3 (insulin like growth factor binding protein 3)
- SYT1 (synaptotagmin 1)
- HPRT1 (hypoxanthine phosphoribosyltransferase 1)
- COL4A5 (collagen type IV alpha 5 chain)
- APOLD1 (apolipoprotein L domain containing 1)
- CLIC2 (CLIC family member 2)
- CREM (cAMP responsive element modulator)
- PEG10 (paternally expressed 10)
- THBS1 (thrombospondin 1)
- HOPX (HOP homeobox)
- PLBD1 (phospholipase B domain containing 1)
- TSPAN12 (tetraspanin 12)
- LGALS1 (galectin 1)
- CCDC86 (coiled-coil domain containing 86)
- SACS (sacsin molecular chaperone)
- COL4A6 (collagen type IV alpha 6 chain)
- SNAP25 (synaptosome associated protein 25)
- COL4A1 (collagen type IV alpha 1 chain)
- MYBL1 (MYB proto-oncogene like 1)
- UCHL1 (ubiquitin C-terminal hydrolase L1)
- GPX3 (glutathione peroxidase 3)
- PBK (PDZ binding kinase)
- CCNA2 (cyclin A2)
- DOCK4 (dedicator of cytokinesis 4)
- TUBA1A (tubulin alpha 1a)
- TOP2A (DNA topoisomerase II alpha)
- MAD2L1 (mitotic arrest deficient 2 like 1)
- IFI44 (interferon induced protein 44)
- DAPK1 (death associated protein kinase 1)
- SPARC (secreted protein acidic and cysteine rich)
- NTRK2 (neurotrophic receptor tyrosine kinase 2)
- TUBB2A (tubulin beta 2A class IIa)
- HDGFL3 (HDGF like 3)
- OIP5 (Opa interacting protein 5)
- CCND2 (cyclin D2)
- STMN1 (stathmin 1)
- CENPU (centromere protein U)
- NUSAP1 (nucleolar and spindle associated protein 1)
- NMU (neuromedin U)
- ANP32E (acidic nuclear phosphoprotein 32 family member E)
- ASPM (assembly factor for spindle microtubules)
- IL1B (interleukin 1 beta)
